Organism: Homo sapiens
Source: Harmonizome dataset Carcinogenome Chemical Perturbation Carcinogenicity Signatures
Set type: small molecule perturbation
Association: gene-small molecule perturbation associations by differential expression of gene following small molecule perturbation
Measurement: gene expression by L1000 assay

Increased expression (18):
PTGS2, ARL4C, WIF1, MSRA, KIF5C, INPP4B, PPP1R13B, ADRB2, SKAP2, PGK1, FIBP, GTF2E1, FAM114A2, LMAN2L, CCDC90B, LOC100533997, VBP1, YIPF5

Decreased expression (39):
TUBB6, MRPS2, TIMM9, SLC25A46, TRAPPC3, NRIP1, CD44, BASP1, CLPX, MRPS15, MPC2, CD81, PPP1R26, SGK1, MT2A, ACAA1, STK25, MAP7D1, PLA1A, TKT, GDF15, WASHC4, SEC16A, EIF3A, PAEP,
CHPF2, ATXN7, ADAMTSL3, BFSP2, MED13, COL15A1, ABCF3, TGFBRAP1, SHC1, PIP5K1B, EVI2B, PFKM, DOCK2, F5

Gene list: CRCGN017_MCF10A.WT.HP_24H:K21
sodium 4-((e)-{5-methoxy-4-[(e)-(4-methoxyphenyl)diazenyl]-2-methylphenyl}diazenyl)benzenesulfonate 11.07 um perturbation at 24 h in MCF10A.WT.HP (Carcinogenome)
